Gene set: ST-4066738
Species: Homo sapiens
Database: Enrichr library LINCS L1000 Chem Pert Consensus Sigs
Set type: genes differentially expressed after treatment with a drug or compound
Resource: https://maayanlab.cloud/sigcom-lincs/#/Download

Up-regulated or higher (247):
CXCL14, CLP1, ANOS1, FSTL1, PNO1, VSNL1, RPA3, ST6GALNAC5, CYB5R2, S100A8, FCN3, UBE2S, CXCL1, BST2, EIF2S3, SLBP, CCND2, MS4A1, TUBA4A, CA12, PDZD8, PROM1, TMEM41B, SLC75A1, TNFAIP6,
SPRED2, KMO, PHF20, COXFA4L2, NBL1, IGF2BP3, NCK2, NEBL, CRABP2, HIRA, JUP, DLK1, CLMN, DNTTIP2, CYP4B1, CYB5A, GPNMB, PGAM1, NPY1R, RBM47, BMP2, STK26, KRT13, ID3, FGFR3,
TGM2, PPP1R1A, TPD52, CLIC2, FOXG1, SPRY2, IGFBP2, HNRNPL, MT1M, KRT6A, FRZB, SLC3A1, TRIM29, SFTPD, CXCL8, RARRES2, BLNK, COL4A5, CRYAB, FOSL1, CA2, HK2, KPNA4, SPARCL1, SLC16A1,
CYP26B1, AFG2B, CSTA, PRKD3, PTHLH, SLC2A1, SFTPC, FKBP1B, BTG2, KIAA0040, NPTX2, MME, KL, AQP3, CDC20, EIF1AY, PKM, CXCL13, WNT5A, MAOA, STK17A, EXOSC4, MXRA7, MBOAT7, TMEM243,
KRT17, SLC39A8, BAX, KRT19, CTSZ, TIPARP, CD79A, NEO1, TNS3, SLC17A7, JCHAIN, KCNJ15, CAMK2N1, TGFA, CCL20, CLCA2, EZR, F3, TBC1D9B, SEL1L3, SLPI, ADNP, CD19, COL4A6, GSTA1,
PER2, NNMT, DNAJB9, ADIRF, GPM6B, HAUS3, SERPINI1, MAPKAPK5, TNNC1, WIF1, ACP5, NRN1, MTCL1, FOXF1, MN1, ID1, IRF8, TRIP6, LDB2, SCG5, TGFBI, SUSD6, ZNHIT6, PAX5, MAGEA6,
CASP2, STX7, KRT5, TSPAN13, WDR43, CFD, GAL, SLCO2A1, AQP1, HERPUD1, IFIT2, EEF1AKMT3, DUSP5, NPRL2, SCGB1A1, RGCC, SFTPB, TBC1D9, RGS5, ELN, LY6E, STC1, MFAP4, TCF4, DDX10,
SLC7A5, PLAC8, NYNRIN, MAGEA3, CH25H, CADM1, FASN, DUSP4, SLC39A6, LYPLA1, AKR1B1, RPS4Y1, CD81, SELENOP, ISG20, MYC, DSE, ANXA4, CNOT4, ZBED2, FEZ1, RGS13, FGFBP1, SOCS1, CD40,
DEAF1, CCK, PNOC, CHRDL1, MMP7, OLFML2A, NPTN, DUSP7, NUP58, AIM2, GALNT14, CTNND1, GSTP1, HIC2, PTGS2, SOWAHC, OLFM4, REL, UGCG, SMNDC1, IL6, FOLR1, PIM2, MREG, LPCAT1,
HSPA8, PTS, PPP1R3C, NUAK1, FGFR2, POU2AF1, ENPP2, CAPG, ENC1, CLEC3B, SPON1, STARD7, LRP10, SERPINB5, THBD, CDC42, BCL11A, SC5D, CTSH, STAT6, FABP7, GCC2

Down-regulated or lower (245):
TCIM, SOX11, CHI3L1, AKT3, MCTP1, CXADR, GYG1, TARP, CLNS1A, MPDZ, CDK5RAP3, CENPE, FMO5, LRRC59, GLDC, CFHR2, SLC22A3, IFT20, FCN1, CD36, NARF, PLOD2, SAMSN1, GADD45G, TOX3,
F12, SERPIND1, TENT5A, STK38L, FCGBP, AK1, MYO15B, EDF1, SELPLG, EPS8, GNAQ, SAR1B, SNRPA, S100A10, KLHDC8A, LMOD1, TSC2, IL2RG, S100A12, TBXA2R, CSGALNACT1, PBX3, ANKRD11, DCN, TYRP1,
PDGFRA, IGFBP1, TCEAL2, HMGB2, HTR2B, COL3A1, PGAP3, GADD45B, CYP17A1, UGT2B15, SMTN, GPR171, TESC, CD14, ACOX1, INSM1, NOX4, PRKCA, PHYH, CYFIP2, LCN2, FILIP1L, TES, P2RX4, PEG3,
ITIH2, LSM5, APOA2, PLG, CDC14B, F2R, MLLT3, P4HTM, MPO, CDC25B, OXA1L, HAUS4, MERTK, TRAPPC3, TMEM35A, KLF2, CD200, MTMR11, RAB3B, BEX1, P4HB, P2RX1, NAAA, ACAA1, HSPA6,
SPOP, ATP6V0E2, PNMA1, TCN1, SERPINA3, NPLOC4, AHSG, ATP9A, MTHFD1, MINPP1, HSPG2, FHOD3, CAMK2G, ENGASE, ARG1, DIO1, DEPP1, ATP5PD, HSD17B6, HPGD, RTN3, CSNK2A2, RGS4, RARRES1, STARD3,
FGL1, AKAP7, ITGAM, EIF3L, GALNT2, SORBS1, ROBO1, MLXIP, CTSA, F13A1, DEPTOR, SRC, CNN1, BPHL, KRT7, SCGB2A2, PSMD3, CDC45, HPGDS, NUP85, NID2, UGDH, HAL, GNA14, PRPSAP1,
FGA, ITK, DSP, HMGCS2, ITGBL1, KNG1, IGHMBP2, CCR2, HK3, CYP21A2, PDLIM3, ACTN1, VPS28, PKIA, GGCT, A1CF, ITGA2B, CRIP2, CEACAM5, SULF1, AOX1, LXN, TM7SF2, SMAD1, CDC42EP4,
CEACAM1, MFAP5, SELL, FGG, RHOB, GSDMB, ABCA8, BSCL2, DPYSL3, GOLT1B, PLA2G15, EEF1A2, LETMD1, DDX5, LRRN3, UGT2B28, CALB2, HMOX1, VSIG4, JMJD6, CDH2, NR1H2, DPYD, CD2, SERPINC1,
NID1, DMD, FYB1, C3AR1, MPPED2, FLG, RPL10, PTX3, HGD, PSMB7, RGS1, DPP4, DCXR, METRN, RBP4, IQGAP2, PAH, RRS1, SLC38A10, NACC2, SH3YL1, LCP2, ACOT9, LGR5, C1RL,
FAM120A, CD163, ITIH3, TIMM22, HEPH, CAP2, NAT9, FLVCR2, CBX1, THBS1, BIN2, SLC25A6, LTF, ASGR2, GATM, STAR, F5, PCP4, PPP2R5E, TMOD1
